Organism: Homo sapiens
Source: Enrichr library LINCS L1000 Chem Pert
Set type: genes differentially expressed after treatment with a drug or compound
Resource: https://clue.io/

Up-regulated or higher (14):
TMEM109 CD4 CCL5 EIF1AX DHRS12 B9D2 CHRDL1 ABCG1 ATP8A1 RSU1 C5 CPNE6 GNB5 EHMT1

Down-regulated or lower (12):
AKR1A1, ATP8B2, CDK16, CXCR5, FGA, FGFR4, HCG4B, ITSN1, KCNA2, KNOP1, OGDH, PRKG1

Gene set: CPC015 MCF7 6H-bibx 1382 dihydrochloride-10.0
